# CPC018 SKB 24H-cisapride-10.0

Organism: Homo sapiens
Source: Enrichr library LINCS L1000 Chem Pert
Set type: genes differentially expressed after treatment with a drug or compound
Resource: https://clue.io/

Up-regulated or higher (53):
- BIRC5 (baculoviral IAP repeat containing 5)
- WNT7A (Wnt family member 7A)
- FKBP1A (FKBP prolyl isomerase 1A)
- TM4SF1 (transmembrane 4 L six family member 1)
- CDT1 (chromatin licensing and DNA replication factor 1)
- NCAM1 (neural cell adhesion molecule 1)
- SCYL3 (SCY1 like pseudokinase 3)
- CTRB2 (chymotrypsinogen B2)
- KRT5 (keratin 5)
- OGFOD3 (2-oxoglutarate and iron dependent oxygenase domain containing 3)
- TCP10L3 (t-complex 10 like 3 (pseudogene))
- H2BC21 (H2B clustered histone 21)
- ECEL1 (endothelin converting enzyme like 1)
- PKLR (pyruvate kinase L/R)
- HSPG2 (heparan sulfate proteoglycan 2)
- NBR1 (NBR1 autophagy cargo receptor)
- CCL5 (C-C motif chemokine ligand 5)
- LHCGR (luteinizing hormone/choriogonadotropin receptor)
- BABAM2 (BRISC and BRCA1 A complex member 2)
- MTMR7 (myotubularin related protein 7)
- GAPDH (glyceraldehyde-3-phosphate dehydrogenase)
- PMEPA1 (prostate transmembrane protein, androgen induced 1)
- NPAS2 (neuronal PAS domain protein 2)
- IRF5 (interferon regulatory factor 5)
- LRTM1 (leucine rich repeat transmembrane protein 1)
- PLEKHH3 (pleckstrin homology, MyTH4 and FERM domain containing H3)
- PSMA2 (proteasome 20S subunit alpha 2)
- SDC1 (syndecan 1)
- MARS1 (methionyl-tRNA synthetase 1)
- YRDC (yrdC N6-threonylcarbamoyltransferase domain containing)
- DLGAP4 (DLG associated protein 4)
- RECK (reversion inducing cysteine rich protein with kazal motifs)
- NR4A3 (nuclear receptor subfamily 4 group A member 3)
- NCR3 (natural cytotoxicity triggering receptor 3)
- LMX1B (LIM homeobox transcription factor 1 beta)
- MAP2K2 (mitogen-activated protein kinase kinase 2)
- SLC4A5 (solute carrier family 4 member 5)
- CDK10 (cyclin dependent kinase 10)
- CPNE6 (copine 6)
- RASGRP2 (RAS guanyl releasing protein 2)
- WSB2 (WD repeat and SOCS box containing 2)
- PBX1 (PBX homeobox 1)
- KCNK15 (potassium two pore domain channel subfamily K member 15)
- HUS1 (HUS1 checkpoint clamp component)
- ITGA2B (integrin subunit alpha 2b)
- ASPN (asporin)
- ALDOA (aldolase, fructose-bisphosphate A)
- NSUN6 (NOP2/Sun RNA methyltransferase 6)
- ACD (ACD shelterin complex subunit and telomerase recruitment factor)
- CEBPZ (CCAAT enhancer binding protein zeta)
- CPOX (coproporphyrinogen oxidase)
- NPRL3 (NPR3 like, GATOR1 complex subunit)
- ATXN10 (ataxin 10)

Down-regulated or lower (82):
RRP8 RARB TSC22D3 C1QBP CPNE6 PNLIPRP2 PMPCA ALPK3 ALDH1L1 FSHB H4C4 TJP1 SBSPON FBXL6 DNAJC22 ENPP4 ACTN2 ZNF79 GGA1 AKAP13 NR2F6 CSPG4 ALAS1 NUP133 ABHD5
ST3GAL6 CEBPE NPBWR2 COL8A1 CREB1 CYB561D2 ASMT C1QL1 CD320 HLA-DMA HHEX POLE2 C1orf56 ITGAE SGF29 ZNF862 SFN ATG4A ZNF83 IGFBP3 ALDH4A1 ILK GUCY1B1 IER3IP1 GOLGB1
ABCE1 ERMP1 C2orf68 SRC HDGFL3 CENPN EPS8 STK10 DHRS2 CIB2 CD7 SEC22B PMP22 COG2 ATF4 BCR ASAH1 LINC01565 ZNF821 DDX52 ZMYM2 EEF1D DHRS12 ITGB3 LOXL1
MBOAT7 ARFGAP1 NFATC4 KLHL20 EIF3M RAI14 AP3D1
